PF-04418948
Homo sapiens, Harmonizome dataset DeepCoverMOA Drug Mechanisms of Action

Link: https://pubchem.ncbi.nlm.nih.gov/compound/25114442
Set type: drug perturbation
Association: gene-small molecule associations by differential expression of gene following small molecule perturbation
Measurement: protein expression by mass spectrometry

High expression (100):
PIP ZNF160 ATG2A BSN ZNF3 RASSF5 GREB1 ZBTB20 FBXW2 DUSP14 XRCC2 ARHGEF26 MSLN SOCS2 CENPH AARS1 HAPLN3 ATP9B FBRSL1 PWWP2B MAP3K1 SLC25A21 NTAN1 TMC5 NFATC3
DMTF1 SNX21 TMEM184C CEP70 SLC35A3 PTBP1 PRSS12 SOX4 PEX7 ZNF740 ZNF205 PLSCR3 LRRIQ1 ERCC6L2 UHMK1 LRRC45 ABCB4 SERAC1 BPTF ZHX1 B4GALT3 FITM2 CBLC GPN3 ADGRL1
PAXIP1 ARHGEF4 ZNF746 FAM117A ARHGEF40 ACTBL2 CACNB3 ANKEF1 ANKLE1 E2F2 KRT222 EIF5A2 PTPRD SLC19A2 SPATA20 RMI2 ABHD17A SPTA1 NCKAP5L PLK4 ABHD18 VIM FAM20C CST6 NFKBIL1
GSTO2 TULP4 RAB6B PHLDB3 FOXM1 RAB36 ENO1 VDR TNK2 ROR1 LUC7L2 TECPR2 GPD1 RXRG PLPP6 CYB5D2 AMACR NR2C1 TRIM7 GCH1 TIGD5 ADAM22 CLCN2 DHDDS CRAT

Low expression (99):
- MCF2L (MCF.2 cell line derived transforming sequence like)
- FAM110C (family with sequence similarity 110 member C)
- INO80D (INO80 complex subunit D)
- SLF1 (SMC5/6 complex localization factor 1)
- AHI1 (Abelson helper integration site 1)
- IGFBP5 (insulin like growth factor binding protein 5)
- PSEN2 (presenilin 2)
- NFE2L3 (NFE2 like bZIP transcription factor 3)
- FAM120C (family with sequence similarity 120 member C)
- TIMP3 (TIMP metallopeptidase inhibitor 3)
- BRWD3 (bromodomain and WD repeat domain containing 3)
- AGAP2 (ArfGAP with GTPase domain, ankyrin repeat and PH domain 2)
- BACH2 (BACH transcriptional regulator 2)
- UBN1 (ubinuclein 1)
- ZSCAN32 (zinc finger and SCAN domain containing 32)
- C5 (complement C5)
- FASTK (Fas activated serine/threonine kinase)
- TMPPE (transmembrane protein with metallophosphoesterase domain)
- RAC3 (Rac family small GTPase 3)
- NHSL1 (NHS like 1)
- CELSR1 (cadherin EGF LAG seven-pass G-type receptor 1)
- ADCK5 (aarF domain containing kinase 5)
- TSKU (tsukushi, small leucine rich proteoglycan)
- PUM2 (pumilio RNA binding family member 2)
- CILP2 (cartilage intermediate layer protein 2)
- SERPING1 (serpin family G member 1)
- SYN2 (synapsin II)
- LYST (lysosomal trafficking regulator)
- ZNF264 (zinc finger protein 264)
- MEGF8 (multiple EGF like domains 8)
- NEBL (nebulette)
- STARD3 (StAR related lipid transfer domain containing 3)
- CNEP1R1 (CTD nuclear envelope phosphatase 1 regulatory subunit 1)
- IL6ST (interleukin 6 cytokine family signal transducer)
- ZNF518A (zinc finger protein 518A)
- MICB (MHC class I polypeptide-related sequence B)
- RAB19 (RAB19, member RAS oncogene family)
- TBC1D12 (TBC1 domain family member 12)
- ZNF276 (zinc finger protein 276)
- SLC27A3 (solute carrier family 27 member 3)
- ERCC1 (ERCC excision repair 1, endonuclease non-catalytic subunit)
- CPN1 (carboxypeptidase N subunit 1)
- ZFP1 (ZFP1 zinc finger protein)
- ZNF175 (zinc finger protein 175)
- ABCC10 (ATP binding cassette subfamily C member 10)
- ATXN7L3B (ataxin 7 like 3B)
- KMT2B (lysine methyltransferase 2B)
- VSIR (V-set immunoregulatory receptor)
- APOB (apolipoprotein B)
- PPP2R5C (protein phosphatase 2 regulatory subunit B'gamma)
- S100PBP (S100P binding protein)
- CPEB2 (cytoplasmic polyadenylation element binding protein 2)
- SHC4 (SHC adaptor protein 4)
- FBXL20 (F-box and leucine rich repeat protein 20)
- FCHO1 (FCH and mu domain containing endocytic adaptor 1)
- ALG14 (ALG14 UDP-N-acetylglucosaminyltransferase subunit)
- CROCC2 (ciliary rootlet coiled-coil, rootletin family member 2)
- MAN2A2 (mannosidase alpha class 2A member 2)
- TMEM179B (transmembrane protein 179B)
- CRAMP1 (cramped chromatin regulator 1)
- COMMD5 (COMM domain containing 5)
- AKIRIN2 (akirin 2)
- ZNF250 (zinc finger protein 250)
- ZNF552 (zinc finger protein 552)
- RASGRP2 (RAS guanyl releasing protein 2)
- HPX (hemopexin)
- CTNND2 (catenin delta 2)
- ZFP37 (ZFP37 zinc finger protein)
- GSTA1 (glutathione S-transferase alpha 1)
- ZNF410 (zinc finger protein 410)
- TMEM219 (transmembrane protein 219)
- ADAT2 (adenosine deaminase tRNA specific 2)
- ZNF444 (zinc finger protein 444)
- AZGP1 (alpha-2-glycoprotein 1, zinc-binding)
- MRPS18C (mitochondrial ribosomal protein S18C)
- KLK6 (kallikrein related peptidase 6)
- ERC2 (ELKS/RAB6-interacting/CAST family member 2)
- PPP2R5B (protein phosphatase 2 regulatory subunit B'beta)
- RPP14 (ribonuclease P/MRP subunit p14)
- HECA (HECA ribonucleoprotein granule regulator)
- POLQ (DNA polymerase theta)
- BICRA (BRD4 interacting chromatin remodeling complex associated protein)
- SIAH1 (siah E3 ubiquitin protein ligase 1)
- BIRC5 (baculoviral IAP repeat containing 5)
- CYLD (CYLD lysine 63 deubiquitinase)
- LSM11 (LSM11, U7 small nuclear RNA associated)
- ABCC9 (ATP binding cassette subfamily C member 9)
- FGG (fibrinogen gamma chain)
- SP140L (SP140 like nuclear body protein)
- SLC49A4 (solute carrier family 49 member 4)
- CCDC82 (coiled-coil domain containing 82)
- MAPK12 (mitogen-activated protein kinase 12)
- PCBD1 (pterin-4 alpha-carbinolamine dehydratase 1)
- MAST2 (microtubule associated serine/threonine kinase 2)
- ZNF771 (zinc finger protein 771)
- ZSWIM7 (zinc finger SWIM-type containing 7)
- BICRAL (BICRA like chromatin remodeling complex associated protein)
- C9orf40 (chromosome 9 open reading frame 40)
- ANKRD36C (ankyrin repeat domain 36C)
